CRCGN014_HEPG2_3H:B05
Homo sapiens, Harmonizome dataset Carcinogenome Chemical Perturbation Carcinogenicity Signatures

dl-menthol 41.0 um perturbation at 3 h in HEPG2 (Carcinogenome)

Set type: small molecule perturbation
Association: gene-small molecule perturbation associations by differential expression of gene following small molecule perturbation
Measurement: gene expression by L1000 assay

Increased expression (62):
RRS1 PPP1R13B ABCC5 INPP4B SQOR SLC27A3 CEP57 SHB CYCS IQGAP1 SNX7 EDN1 DCUN1D4 FZD1 TCTA PAF1 SHC1 DNAJB5 LIN37 ZNF589 SMIM40 ZNF112 GPER1 TRIP10 PHKA1
RRAGA NUDT9 TBXA2R NUCB2 SCYL3 FILIP1L STX6 DCTN3 SNAP29 ZNF512B CRIP2 ARHGAP29 NIT1 HDAC9 MMP2 DYRK3 SLC4A7 DDX10 SLAMF8 BUB1B CCNF PPFIA4 SRC ZFYVE21 CRIM1
UEVLD RNF115 LAP3 ZBED2 ZNF148 PTPN14 FAM50B OCRL CACNB3 SMTN PTMS IFNAR1

Decreased expression (62):
HSD17B11, VDAC1, KDM3A, SLC35F2, ST6GALNAC2, ENOPH1, CDC20, LDHD, ZNF586, HAT1, CD320, DHRS7, GNAS, SLC7A5, CSK, MAP4K4, PECR, TRIB3, ZMIZ1, G3BP1, HNRNPH2, RRP12, CIAPIN1, OXA1L, FBXO7,
SEMA4D, PRPF4, OLA1, DDB2, ETFB, GALNT1, AKAP8, SUPV3L1, FTL, FAM171A1, LSM5, SH3BGRL3, MRPL23, GLOD4, IDH1, JMJD1C, PPY, PGAP2, NLRP1, LOC124900388, BLM, NUTF2, ARID4A, NUDT18, SBNO1,
CHST11, RNASE7, METTL9, PLP1, FKBP3, EML3, TFF1, ARF5, HSPBP1, MED28, SLIRP, BIN3
